Set: Xamoterol
Species: Homo sapiens
Database: Enrichr library LINCS L1000 Chem Pert Consensus Sigs
Set type: genes differentially expressed after treatment with a drug or compound
Resource: https://maayanlab.cloud/sigcom-lincs/#/Download

Up-regulated or higher (247):
ABHD6, ACAA2, ACO2, ACSL1, ADAM19, ADGRA3, ADIPOR1, ADIPOR2, AHCYL1, AOC1, APOC3, ARHGDIB, ASPN, ASS1, ATP6V1G1, BARD1, BCAM, BCL6, BHMT2, BIRC3, CA12, CA2, CACNA2D2, CALML3, CBX3,
CD82, CD93, CDHR1, CDK14, CEACAM5, CENPE, CENPU, CFB, CHD9, CHST15, CKM, CLCA1, CLCN3, CLU, CMTM6, COL5A1, COL5A2, COQ9, CRABP2, CSF2RB, CXCL1, CXCL14, CYP26B1, DAAM1, DACH1,
DCHS1, DCPH1, DDC, DEFA5, DEFA6, DEFB1, DEFB4A, DES, DLD, DMBT1, DNAJA3, DPEP1, DVL3, EMC2, ENPEP, EPHA4, EPHB2, EREG, ETS2, FABP1, FBXW2, FGFBP1, FGFR3, FILIP1L, FKBP5,
FLG, FNBP1L, FSD1, FXYD2, FXYD6, GALNT14, GATM, GJA1, GLCE, GLI3, GNA11, HACD3, HERC5, HMGCS1, HPN, HSD11B2, HSPA1A, HSPA4L, HSPD1, HTRA1, HYAL2, IARS2, IDH2, IFI27, IFI44L,
IFIT1, IFITM1, IGFBP2, IGFBP5, IL1RN, ISG15, KANK2, KCTD12, KCTD3, KCTD5, KHK, KIF1B, KLK7, KLK8, KRT1, LAMP3, LCN2, LMO2, LRBA, LRRC17, LTBP1, LYZ, MAFB, MAPKAPK2, MAVS,
MEIS1, MELK, MFAP4, MGLL, MGP, MICAL2, MMP10, MMP11, MMP9, MRPS16, MSMO1, MSRB1, MUC1, MX1, NAPA, NCKAP1L, NEMP1, NETO2, NOP16, NPY, NPY1R, OLFM1, OXA1L, PACSIN2, PANK3,
PAPSS2, PBK, PDZK1, PDZK1IP1, PF4, PFKM, PI3, PLA2G2A, PLVAP, PPP1R3C, PRDX2, PRKAR1A, PTPRD, PURA, PXDN, RAB25, RAD23B, RARRES2, RASGRP1, REG1A, REG1B, REG3A, RET, RETREG1, RGL1,
RGS13, RGS5, RHCG, RHOB, RHOBTB3, RNASE1, RNF167, RNF5, RPA1, RUVBL1, RXRA, S100A14, S100A9, SCEL, SDC2, SEL1L3, SELENOP, SEMA3F, SERPINB2, SERPINB3, SERPINB5, SERPINI1, SETD3, SGK1, SIX1,
SLC24A3, SLC27A3, SLC2A5, SLC30A1, SLC35D1, SLC37A4, SLC4A1, SLC7A8, SMAD1, SMCO4, SPAG5, SPARCL1, SPINK2, SPINK5, SPRR1A, SPRR2B, SPTSSA, STAB1, SUPT16H, TATDN2, TBC1D16, TBC1D9, TDP1, TGM1, TLR4,
TM7SF2, TMCC1, TMEM176A, TMEM176B, TNC, TNPO2, TNS1, TOP1, TRH, TRIB2, TSPAN12, TSPAN4, TYROBP, TYRP1, UBE2G2, UBR7, VWF, WASHC4, ZBTB16, ZBTB18, ZMYM2, ZNF91

Down-regulated or lower (244):
TMEM255A, SRSF6, MMP7, SERPINE2, PUF60, TOMM34, ALB, LY6E, MAGEA3, CYP1B1, ACLY, VIM, IRF2, AKR1C3, TAC1, CLC, MXRA7, CASP8, GRIA2, PMP2, NDUFB11, EGR2, VTCN1, DEPTOR, MPPED2,
APOD, LTF, HSPA12A, NAP1L2, ITGAE, TGFBR3, HEBP2, SEMA3C, ANOS1, SOX10, CYBA, SCAMP1, PPP2R2B, PENK, ZFP36L2, NKX3-1, ELF3, CA8, AQP1, DSP, PERP, KAT2B, TIMP1, SCRG1, SMARCA2,
AKR1B1, CCDC22, HSD17B11, VLDLR, GPX2, GAS2, IFT25, PRDX6, PCBP2, HEY2, SFTPA2, WNT5B, MAGED1, KRT18, HSPA6, PTP4A2, TESC, SP140L, PRSS21, TF, PLEKHB1, SLC2A3, FGB, HERPUD1, CYP24A1,
NQO1, TRAF3IP2, S100A6, STAT4, CCNB1, FKBP1B, CMPK1, EEF1D, CASP10, GCLM, PROM1, CAVIN1, GREM2, OGFOD3, LMBRD1, SLC2A1, SYNM, VAT1, S100A10, PMP22, SIRT3, AGR2, ASPH, UBQLN2, SLPI,
TKT, SF3A2, LBH, ELF5, MARCKSL1, CCL8, BEX1, CDC20, TM4SF1, KLRC3, HSPA8, ID1, KDELR3, PLCL2, APOC1, ABCA8, CTNNB1, TXN, STEAP1, UGT8, ALCAM, CEMIP, PLAAT4, THBS2, PFDN5,
NXN, AMIGO2, GNPTAB, GPM6A, NID2, SST, TXNRD1, CX3CR1, DMD, PABPC3, HUWE1, FTSJ1, PTN, RCN1, ANXA1, HAS2, BHLHE41, SSX1, SCGB1D2, PPP1R9A, KRT7, TAGLN2, ASNS, PLP1, BOP1,
CRIP1, ANO3, ZW10, MATN2, ANKRD11, S100B, RCAN1, SLC38A2, ATP8A1, PHLDA2, PHF20L1, GSDMD, LITAF, ANO10, GABRP, TNFAIP8, PTP4A3, RGS10, PLPP2, KCNN2, EDEM2, CD55, TXNIP, IER5, MBP,
UXT, SFTPB, NR3C1, ANXA10, BCAS1, HACD1, CD200, GSTP1, SPA17, PLAC8, MAMLD1, MAD1L1, SRSF5, LAMC2, ATF3, STK26, FAHD2A, FTH1, CLDN8, HPGD, CCL5, SAT1, OXTR, TIPARP, ADAMTS1,
GNAS, ERP29, SRPX, PRAME, GRIA3, PLLP, AKR1C1, NEFH, AKR1C2, FBXO21, SCGB2A1, TPBG, CLIC2, ZNF415, GADD45B, HSF1, FXYD5, GPM6B, PPOX, LDHB, ARMCX6, ZNF226, MAGEA6, FA2H, KCNN4,
MFAP5, RADX, TANK, ANO1, RPS4Y1, SGCB, MAGEA12, PIR, MIA, HMOX1, STX8, GNLY, KRT19, EPCAM, CDH19, PPP2R5E, ARHGAP15, GRAMD2B, PTGS2
